# CRCGN017_MCF10A.WT.HP_24H:M06

Organism: Homo sapiens
Source: Harmonizome dataset Carcinogenome Chemical Perturbation Carcinogenicity Signatures
Set type: small molecule perturbation
Association: gene-small molecule perturbation associations by differential expression of gene following small molecule perturbation
Measurement: gene expression by L1000 assay

2,4-diaminoanisole sulfate 11.37 um perturbation at 24 h in MCF10A.WT.HP (Carcinogenome)

Increased expression (17):
ADGRE5 E2F2 PPARG CIAO3 ACAA1 RAB21 HBA1 TSPAN6 EVPL HBB MAB21L4 COMP CLPP ACOT2 TMEM243 ABCA3 RPP38

Decreased expression (7):
CCNB1, CDC20, HAT1, PSRC1, HACD3, ANXA2, ARID4B
